Gene list: BD-45-EU45_0.01uM
Species: Homo sapiens
Database: Harmonizome dataset NIBR DRUG-seq U2OS MoA Box Gene Expression Profiles
Description: Dose=0.01uM, 3-fluoro-4-[(5S)-7-[(4-fluorophenyl)methyl]-6-oxo-5-propyl-8H-imidazo[1,5-a]pyrazin-5-yl]benzonitrile (Novartis, 68652881)
Link: https://pubchem.ncbi.nlm.nih.gov/compound/68652881
Set type: drug perturbation
Association: gene-drug perturbation associations by differential expression of gene following drug perturbation
Measurement: gene expression by RNA-seq

Increased expression (92):
LGALS1, RPL18A, RPS5, SSNA1, RPS14, METTL26, NDUFB7, C19orf33, ATP5F1D, UBB, RPL8, PSMB6, MZT2B, RPL18, PHPT1, NDUFS7, GUK1, TNNT1, COX8A, C12orf57, CENPX, PRDX5, PAFAH1B3, MYDGF, PPDPF,
RPS3, TSPAN4, PITX1, MRPL41, AP2S1, EDF1, NOP53, NINJ1, MRPL12, DGCR6L, CST3, BAX, UBC, RPS19, FES, NDUFA13, NAA10, TIMP1, ASPSCR1, CISD3, NDUFA11, FBXW5, MYL6, KRT17, RPL28,
EIF5AL1, MYL9, S100A6, RPL37A, GPX1, MTG1, OAZ1, SCAND1, NDUFAF8, GALK1, LY6E, MRPL13, HMGA1, SELENOM, NDUFB10, S100A9, GAPDH, TIMM13, DPM3, FTL, CORO7-PAM16, RPS26, SNRPB, GADD45GIP1, MAD2L2,
MZT2A, SMDT1, TBC1D22A, RBP1, PDZD2, RGMA, FAHD2A, TMEM238, ARFGAP1, RNASEH1, NME1-NME2, METRNL, RPS2, C19orf53, CENPM, LAMTOR4, DDTL

Decreased expression (62):
MED4, GTF2H1, FBXW7, SLF2, KLF10, PSMD14, SNX2, TCTN3, SRSF2, ZFP36L1, ANKRD17, SRSF10, PPP2R5C, PPP1CC, TMED10, RANBP2, ITGB1, GNPAT, DNM1L, COLEC11, KIF3B, MRTFB, PPA1, MRPL15, SOAT1,
SRSF7, MRPL30, ARHGAP11A, DCUN1D5, ZBTB35, PCNT, HNRNPK, RMDN1, SLIRP, INAFM2, RPS27L, KLHL7, ATP6V0E1, NFKBIA, BRIX1, CENPN, OCIAD1, NOC3L, ATF3, RAN, ATP6V1A, ATP5PB, APEX1, RPL26, CBX3,
CMC2, PLA2G12A, ZFP36L2, ITGB3BP, RPP40, MT1E, MAGOHB, RPS13, VDAC1, RTN4, STRN, MBD1
